Set: Quantitative Tlr7 Deficiency Neurons GSE114814 1
Species: Mus musculus
Database: Enrichr library RNAseq Automatic GEO Signatures Mouse
Study: GSE114814
Set type: genes differentially expressed between conditions of a GEO RNA-seq study

Up-regulated or higher (250):
Abca1, Abca8b, Acap2, Adarb2, Aff4, Ahi1, Akap11, Akap5, Akap6, Akap9, Aldh1a3, Ank2, Ank3, Ankrd17, Arfgef1, Arhgap21, Arhgef12, Ash1l, Atf2, Atp2b1, Atp2b4, Bltp1, Bmpr1a, Bmpr2, Bod1l,
Bptf, Braf, C2cd5, Cacna1e, Cacna2d3, Camk1d, Camsap2, Camta1, Ccpg1, Ccser2, Cdc42bpa, Cdh20, Cdh8, Cdon, Cep350, Chd2, Chl1, Cirsr, Cnot6l, Cntnap5a, Crebrf, Csmd3, Dennd4a, Deptor, Diaph2,
Dmd, Dmxl2, Dnajc1, Dnajc28, Dock3, Dock4, Dpp8, Dst, Dync2h1, Eif2a, Emsy, Enkur, Ep300, Epc2, Epha3, Epha5, Erich3, Fat3, Fbxl20, Fnip1, Foxj3, Fry, Gabrb1, Gabrb3, Gatad2b,
Gm13002, Gm6649, Golga4, Golgb1, Golm2, Gpatch8, Gpd2, Gpr26, Grik2, Grin2a, Grin2b, Grm5, Helz, Hipk1, Hpgds, Hycc2, Igf1, Ildr2, Insr, Itgbl1, Itpr1, Itsn2, Jade2, Kcnb2, Kcnd3,
Kcnk2, Kdm5a, Kidins220, Kit, Klhl24, Klhl34, Kmt2a, Kmt2e, Ksr2, Lats1, Lgi1, Lingo2, Lnpep, Lpin3, Lpl, Lrrc58, Lsamp, Lyst, Macf1, Man1a2, Map2, Marchf1, Marf1, Mbd5, Med13,
Megf10, Met, Mfap1a, Mfap3l, Mfsd6, Mmp3, Mrtfb, Mtus1, Myo9a, N4bp1, Nbea, Ndnf, Nf1, Nfat5, Nhsl2, Nipbl, Nlgn1, Npr3, Nsrp1, Ntrk3, Oaz3, Opcml, Pak3, Parg, Pcdh11x,
Pcdh17, Pcdh7, Pcdh9, Pcdha4, Pcmtd1, Pcmtd2, Pgap1, Phactr2, Phf3, Pik3ca, Plch1, Plekhm3, Plppr4, Pnpla7, Pnpla8, Polr2a, Pou2f1, Ppp1r9a, Prickle2, Prokr2, Prrc2c, Psd3, Pmp22, R3hdm1, Rabgap1l,
Ralgps2, Ramac, Rapgef6, Rbm6, Rc3h1, Rfx3, Rgs17, Rhoq, Rnf150, Rock2, RP24-84J11.1, Rprd2, Rsf1, Rsph4a, Runx1t1, Ryr3, Samd4, Sesn3, Setbp1, Setd2, Setx, Slc25a46, Slc2a13, Slc4a4, Slc5a3,
Slc7a14, Slc7a2, Slitrk4, Sorbs2, Spred1, St3gal1, St8sia2, Stxbp5l, Styk1, Syne1, Taf15, Tanc2, Tcp11l2, Tenm2, Tlr3, Tlr8, Tmem254, Tnks2, Tnpo1, Tnrc6b, Trf, Trim66, Trip11, Trp53inp1, Trpc5,
Tsc1, Ubn1, Ubr2, Ubxn7, Unc5d, Upf2, Usp29, Usp32, Vps13b, Wapl, Wdr26, Wdr45, Wnk3, Xpr1, Zbtb20, Zc3h12c, Zfhx2, Zfhx4, Zfp24, Zfp81, Zfp871, Zfp97, Zkscan16, Zmym4, Zzz3

Down-regulated or lower (250):
2310009B15Rik, 2410004B18Rik, Adpgk, Afap1l2, AI464131, Aif1l, Akr1b1, Aldh1b1, Arhgdig, Arln, Arx, Atat1, Atox1, Atp5me, Avpi1, Bcas1, Bend5, Bfsp2, Bpgm, Bzw2, C1ql1, C1qtnf6, Hpca, Cadm4, Caskin2,
Cdk4, Cdkn2b, Cenpa, Cenpm, Cish, Cldn11, Clec2l, Cmtm3, Cndp2, Cnn2, Col26a1, Cort, Coxfa4l2, Creld2, Ctps1, Cygb, Ddah2, Ddt, Deaf1, Dll3, Dmac1, Dnaaf2, Dpysl4, Drap1, Draxin,
Dtymk, Dut, Efs, Egln1, Egln3, Elfn1, Eno1, Epha8, Epop, Erdr1x, Faap100, Fabp3, Fabp5, Fam131c, Fam162a, Fgfr3, Fjx1, Fkbp1b, Fxyd7, G0s2, Gal3st1, Galk1, Galnt10, Gapdh, Gcsh,
Gltp, Gm13237, Gm15583, Gm15720, Gm2423, GM42416, Gm9790, Gmds, Gng12, Gpr17, Gpr62, Grhpr, Grm3, Gys1, H2-Ab1, Haghl, Haus8, Higd1a, Hk2, Hmgb2, Hmgn1, Hmgn2, Hs3st2, Hs3st5, Impdh1,
Inava, Ing2, Irak1bp1, Itpa, Jmjd6, Jpt2, Kcnmb4, Kctd8, Klhdc8a, Kpna2, Krt73, Lap3, Lbh, Ldha, Lgals1, Limk1, Lims2, Litaf, Lmnb1, Lnx2, Lsm11, Mafb, Maged2, Manf, Mapk3,
Mcm2, Mcm6, Med30, Mgst3, Mid1-ps1, Mrpl36, Mrps24, Mrps7, Mag, Mtap, Mvd, Mxd3, Myrf, Nap1l4, Nefl, Nefm, Nhp2, Ninj1, Nipsnap3b, Nkd1, Nkx2-2, Nme2, Nog, Nol3, Npas1,
Cnp, Nr4a2, Nrgn, Nsmce1, Nt5dc2, Ntsr2, Nubp2, Olig2, Opn3, Papss1, Paqr4, Park7, Pdcd5, Pfkl, Pgam1, Pgam1-ps2, Pgk1, Pgp, Phospho1, Pllp, Plp1, Plpp4, Plxnb3, Pold1, Polr2d,
Polr2f, Ppp1r14b, Prdx5, Prkcq, Prkn, Ptn, Qdpr, Rab33a, Rab4a, Rac3, Ralb, Ran, Ranbp1, Rassf7, Rcor2, Rflna, Rgcc, Rnd2, Rnf43, Rpl39, Rprm, Rtkn, S100a13, S100a16, S100a6,
Scrg1, Scrt1, Sdf2l1, Sec61b, Sec61g, Selenom, Serf1, Sfxn5, Shisa4, Slc16a6, Sncb, Snx7, Sox10, Sox3, Sox4, Sox8, Srm, Stk32a, Stmn1, Stx1a, Syndig1l, Tafa4, Tbcb, Tcap, Tlcd1,
Tmem178, Tmem255b, Tmem256, Tmem74b, Tns3, Tpbg, Tpi1, Tppp3, Tpst2, Traf4, Trmt61a, Tuba1a, Tubb3, Tubb4b, Tubb5, Tubg1, Ube2c, Vasp, Vcam1, Vim, Vstm2b, Wbp1, Wdr1, Zfp408, Zmat5
